Set: CPC006 HA1E 24H-BRD-K86574132-48.0
Species: Homo sapiens
Database: Enrichr library LINCS L1000 Chem Pert
Set type: genes differentially expressed after treatment with a drug or compound
Resource: https://clue.io/

Up-regulated or higher (56):
INF2 ALDOB INVS CYP2W1 ADAM23 NR0B1 ING1 APOE EID1 CGGBP1 ADH5 RAB3GAP1 RBM15B CAPZB AMT NR0B2 MELK ITGBL1 CDH3 NFATC3 PMM2 DDIT4 RNF34 DCAF10 APEH
ABCA1 FUT1 ASRGL1 UBE2C EDA ACTL7A C2CD5 GAPDH SYNGR3 ATP6V0C DICER1 DTL HDAC6 SMC1A UNC93B1 DTNB HSD17B11 CA4 COMMD4 CDHR1 ERLIN1 GRID2 AMZ2 PTK2B CTF1
IKZF1 HSPH1 BTF3P11 LHX1 JUN SNCA

Down-regulated or lower (84):
ARSD, ANGPT2, DNAH6, OXA1L, APIP, ACAA2, MYO10, CYP2A7, PSMD9, AMOT, DNPH1, DCAF11, PGAP4, TCP11L1, NKAPD1, COPS7B, AICDA, RAP1GAP, MIR9-1HG, SLC2A6, CASQ2, NOTCH1, GP6, AGPAT1, SSBP2,
BCLAF1, DCK, GRN, ID3, COPZ1, EDDM3B, STIMATE, EHMT1, GADD45B, P4HA2, NCR1, EFCAB11, TLCD3A, TP53BP1, CBFA2T2, AP3D1, CFLAR, EIF3M, CCL5, CTNND1, BIN3-IT1, POP4, SPAG7, JMJD7, KIAA0509,
ADAM17, NAXD, CPS1, NPR2, BIRC2, SUGCT, INKA2, C1orf56, CDKN2D, RGS2, APC2, POLR2I, XBP1, HROB, OGFRL1, AKT1, MAPKAPK2, DEFB1, LDAH, ACTG1, ERAL1, CDKL3, EPAS1, INTS9, ASB8,
ASIC2, ID4, BTD, PPIL2, DKC1, FAIM, OXCT1, GMNN, BRAP
